Gene set: LJP009 A375 24H-PF-3758309-0.37
Species: Homo sapiens
Database: Enrichr library LINCS L1000 Chem Pert
Set type: genes differentially expressed after treatment with a drug or compound
Resource: https://clue.io/

Up-regulated or higher (51):
- CDKN1A (cyclin dependent kinase inhibitor 1A)
- LPIN1 (lipin 1)
- TPP1 (tripeptidyl peptidase 1)
- TP53 (tumor protein p53)
- CCDC92 (coiled-coil domain containing 92)
- H4C8 (H4 clustered histone 8)
- SERPINB1 (serpin family B member 1)
- FABP4 (fatty acid binding protein 4)
- H2BC12 (H2B clustered histone 12)
- KRT8 (keratin 8)
- H1-2 (H1.2 linker histone, cluster member)
- DNAJB2 (DnaJ heat shock protein family (Hsp40) member B2)
- H2BC9 (H2B clustered histone 9)
- ABCF3 (ATP binding cassette subfamily F member 3)
- SERPINA1 (serpin family A member 1)
- ADIPOQ (adiponectin, C1Q and collagen domain containing)
- ADIRF (adipogenesis regulatory factor)
- DLX2 (distal-less homeobox 2)
- IGLL1 (immunoglobulin lambda like polypeptide 1)
- ADGRE5 (adhesion G protein-coupled receptor E5)
- CCL8 (C-C motif chemokine ligand 8)
- HACD1 (3-hydroxyacyl-CoA dehydratase 1)
- CAP2 (cyclase associated actin cytoskeleton regulatory protein 2)
- DDB2 (damage specific DNA binding protein 2)
- FHL2 (four and a half LIM domains 2)
- PLA2G2A (phospholipase A2 group IIA)
- GSN (gelsolin)
- RGS2 (regulator of G protein signaling 2)
- H2BC12L (H2B clustered histone 12 like)
- H2BC5 (H2B clustered histone 5)
- DNAJC6 (DnaJ heat shock protein family (Hsp40) member C6)
- KRT18 (keratin 18)
- H2BC7 (H2B clustered histone 7)
- TBX3 (T-box transcription factor 3)
- CES2 (carboxylesterase 2)
- BTBD3 (BTB domain containing 3)
- H2BC6 (H2B clustered histone 6)
- SFTPC (surfactant protein C)
- GLS (glutaminase)
- SMAD3 (SMAD family member 3)
- DDX17 (DEAD-box helicase 17)
- SFTPA2 (surfactant protein A2)
- ZMAT3 (zinc finger matrin-type 3)
- H2AC6 (H2A clustered histone 6)
- TNK2 (tyrosine kinase non receptor 2)
- CCP110 (centriolar coiled-coil protein 110)
- PBX3 (PBX homeobox 3)
- RBP4 (retinol binding protein 4)
- EFNB2 (ephrin B2)
- PEG10 (paternally expressed 10)
- H3C10 (H3 clustered histone 10)

Down-regulated or lower (59):
- IFITM3 (interferon induced transmembrane protein 3)
- MCM2 (minichromosome maintenance complex component 2)
- RFC2 (replication factor C subunit 2)
- MLLT11 (MLLT11 transcription factor 7 cofactor)
- CYTIP (cytohesin 1 interacting protein)
- ALOX5AP (arachidonate 5-lipoxygenase activating protein)
- FKBP11 (FKBP prolyl isomerase 11)
- VCAN (versican)
- TUBB (tubulin beta class I)
- AXIN1 (axin 1)
- GEM (GTP binding protein overexpressed in skeletal muscle)
- CXCL1 (C-X-C motif chemokine ligand 1)
- TBC1D4 (TBC1 domain family member 4)
- POLE2 (DNA polymerase epsilon 2, accessory subunit)
- DDIT4 (DNA damage inducible transcript 4)
- NR2F2 (nuclear receptor subfamily 2 group F member 2)
- UBE2C (ubiquitin conjugating enzyme E2 C)
- CD58 (CD58 molecule)
- FCER1A (Fc epsilon receptor Ia)
- IFITM2 (interferon induced transmembrane protein 2)
- LMNB1 (lamin B1)
- TMEM123 (transmembrane protein 123)
- ORC1 (origin recognition complex subunit 1)
- CCND2 (cyclin D2)
- LTF (lactotransferrin)
- CCNB1IP1 (cyclin B1 interacting protein 1)
- RCC1 (regulator of chromosome condensation 1)
- SFRP1 (secreted frizzled related protein 1)
- FSTL1 (follistatin like 1)
- PARP2 (poly(ADP-ribose) polymerase 2)
- RGS1 (regulator of G protein signaling 1)
- GGH (gamma-glutamyl hydrolase)
- ZNF22 (zinc finger protein 22)
- ERBB2 (erb-b2 receptor tyrosine kinase 2)
- DDX3Y (DEAD-box helicase 3 Y-linked)
- LAMB1 (laminin subunit beta 1)
- H4C3 (H4 clustered histone 3)
- DEPTOR (DEP domain containing MTOR interacting protein)
- RAD23B (RAD23 nucleotide excision repair protein B)
- AQP3 (aquaporin 3 (Gill blood group))
- CXCL12 (C-X-C motif chemokine ligand 12)
- SFRP4 (secreted frizzled related protein 4)
- CXCL6 (C-X-C motif chemokine ligand 6)
- TYRP1 (tyrosinase related protein 1)
- PCCB (propionyl-CoA carboxylase subunit beta)
- MRPS2 (mitochondrial ribosomal protein S2)
- MCM5 (minichromosome maintenance complex component 5)
- IFITM1 (interferon induced transmembrane protein 1)
- DNAJC12 (DnaJ heat shock protein family (Hsp40) member C12)
- VGLL4 (vestigial like family member 4)
- NPY1R (neuropeptide Y receptor Y1)
- CTSH (cathepsin H)
- SORL1 (sortilin related receptor 1)
- NDRG2 (NDRG family member 2)
- ADI1 (acireductone dioxygenase 1)
- SPARC (secreted protein acidic and cysteine rich)
- STMN1 (stathmin 1)
- LRRC17 (leucine rich repeat containing 17)
- ANP32E (acidic nuclear phosphoprotein 32 family member E)
